Organism: Homo sapiens
Source: Enrichr library RNAseq Automatic GEO Signatures Human
Set type: genes differentially expressed between conditions of a GEO RNA-seq study

Up-regulated or higher (250):
HOXB8, HOXB9, HOXA11, AARS1, FANCI, TRMT1L, GEN1, TMTC3, POLA2, DPYSL2, ENTPD7, HPS5, KNL1, ADGRG6, SERPINA3, FANCD2, SACK1D, IQCN, STIL, WEE1, EFNB2, TPBG, GCAT, IARS1, CTSV,
DDIAS, MTBP, PDIA4, HAUS6, CCNA2, BLM, POLQ, SLC25A28, ALG8, DCLRE1A, RAD54B, MASTL, SKA3, FGFBP1, NUP155, TMSB15A, COX15, MELK, RACGAP1, CMB9-22P13.1, TOP2A, CENPF, CCP110, IL21R, SGO1,
E2F7, HOXA10, ARHGAP19, ZWINT, MANF, MANEAL, HOXB6, SGO2, GINS4, G2E3, DIAPH3, KIF18A, RPN1, MSX2, TIGAR, CSE1L, NEMP1, MCM4, SRR, AURKA, CENPQ, RBM15, UBE2C, GLIPR1, ESCO2,
GGH, IQGAP3, DLGAP5, RBBP8, KNTC1, SPARC, KIFC1, MICB, DTL, MGME1, NUP107, ORC3, HOXB5, PRIM1, MUTYH, PRKDC, SPDL1, KIF2C, RNASEH2A, PCOLCE2, CDC6, MCM5, ALDH7A1, FDPS, CDCA8,
CDCA2, BORA, THNSL1, MTAP, MSX1, TCTN2, WDHD1, AMACR, MCM8, TACC3, SMC6, CENPI, PCNA, TTK, CDC25C, EXOSC8, MAP1B, ECT2, PLK4, ESPL1, PIMREG, ARHGEF39, SCD, ZDHHC6, ZDHHC12,
DEPDC1, POGLUT3, TSPYL2, HYOU1, NMU, GTF2A1, SAMD11, FRAS1, CLSPN, NEIL3, MCM10, SDC1, TYMS, GINS1, BAHCC1, SKP2, ASF1B, CCNB2, PRR11, CCNB1, BUB1, DSN1, NCAPD3, GNE, CHEK2,
MAD2L1, CDK1, XRCC4, CIP2A, KIF15, DNA2, IBTK, SESN1, EME1, HMMR, FLOT1, BIRC5, NADK2, HMGB2, GPR15, RGS2, RHBDD1, KCNC4, EHF, ORC6, ACAD11, AGPAT5, CETN2, FANCG, TSEN15,
IPO11, HMGB3, ARL6IP1, AGBL5, HOXA13, DDIT4L, KRT7, RPA2, KIF22, MSH2, DNAJB11, ACAT2, ID3, HEATR5A, CDK5RAP2, IFT74, RFC3, BRIP1, EI24, SPAG5, AK7, SULF2, PBK, LRRCC1, TMEM50B,
KIF4A, ADAT1, STRIP2, VCAN, DARS2, HSP90B1, FGFR3, KIF14, BRCA1, EXO1, CNPY2, SYNM, BUB1B, HOXA6, NUSAP1, CPOX, NUP93, KNSTRN, HES1, GATA2, BRCA2, CDCA3, NCAPG, PASK, PTTG1,
MVD, CENPE, ERCC6L, HOXA9, RPA3, INPP5D, CDCA5, UBE2T, HOXA5, SMC4, CEP55, CD44, NUDCD1, TAF1A, PHGDH, KIF23, NT5DC2, HASPIN, KRR1, ITGB3BP, HMGB1, DCK, NDC1, PLCH1, RFC4

Down-regulated or lower (250):
LAMA3, TFDP2, OSBPL5, RAB17, PLIN3, IGF2BP3, KLF6, IER2, ISG15, MAOB, TIMP1, JUN, SPTSSB, DUSP3, BCAM, LDLR, ZNRF3, TTLL3, EVI5L, HK1, TLE3, SMAD3, MED13L, PDE4A, RBMS2,
ETV1, PTGES, CYTH4, SLC44A3-AS1, SIRT2, TP53INP2, TMEM184A, S100A14, HSPB8, FAM8A1, SSH1, MYH15, ARHGAP26, CHST15, CTIF, LAMB2, HMOX2, JUNB, TRNP1, SMAP2, KLF2, SLFN5, HDAC5, CTNNAL1, KIAA0513,
S100A4, NFATC2, ZNFX1, ELK3, ESRP2, ACADVL, DVL1, STAT3, TSPAN5, ESAM, HSPB1, SQSTM1, SCGB3A2, ZNF469, EGR1, LAMA5, TMC6, MAPRE3, SHC1, OPTN, EVPL, VDR, CD151, ARHGAP23, ZHX3,
ASS1, ANXA11, SLC17A5, CTNNA1, ABCA5, ADAMTS14, GPSM1, CYSTM1, LIMA1, ISG20, TNNC1, PIP4K2A, MEF2D, CREB3L2, MALL, JUP, RHOC, SPRED2, MVP, LAMB3, LTK, LIPH, HHLA1, TMEM63C, ESPN,
TJP3, TMEM131, RNF125, CLDN4, NEU1, SERPINB1, AHNAK2, TPTEP1, ZHX1, ATXN3, MFGE8, RIOK3, IRF9, MAZ, RHOB, CORO1B, ACAP3, AKAP12, ABCA7, MAGI1, SH2D3A, CALCOCO1, SLC23A2, ZFAND5, S100A16,
ZFYVE28, BCAN, WSB2, DUSP14, RHOD, PDZD7, KDM6B, DGKD, SFXN3, PXN, ADAM19, SYT1, KRT19, PTPRH, PLAU, NAB2, PKP3, ELFN2, IRF7, RASA4, PLEKHA4, ITGA2, KIFC2, PALD1, H1-0,
CPA4, EGFR, MTUS1, MAP2K3, B3GNT3, CYB5B, DLGAP4, RASA4B, CLU, LONRF2, PTMA, HELZ2, GABRP, MIDN, VSIR, ADGRE5, LGALS1, PPL, AHNAK, DMPK, PGPEP1, CSRNP1, TSC22D1, PHC2, CDCP1,
MYO1C, IFITM3, SH3TC1, FER1L4, SERPINE1, GIPR, CDKN1A, R3HDM4, TNFRSF12A, CGN, BAIAP2, ELMO3, DNAJB2, ATP6V0A1, GAS6, LRRK1, TECPR1, FRMD5, HMGA1, ATXN1, INPP1, PDLIM5, EEF1A2, TGFB1, TMC4,
NR4A1, CORO2B, DUSP5, OGDH, GJA3, ZFYVE1, YPEL5, ZFP36, VWA7, DIP2B, ATP6V1A, TRIM8, PHLDA1, ZNF276, RAB25, BMERB1, MT2A, CDC42BPG, CCND1, BCL9L, LGALS3, GDPD5, NTSR1, TEAD1, CYTH2,
ITGA3, TYMP, LINC03040, TGIF2, RBP1, HOMER3, SLC25A23, B2M, PRNP, HID1, ENDOD1, HSH2D, SLC6A6, ZNF512B, FOS, ATP9A, SAT1, IER3, PC, LMNA, SPTB, ZBTB4, LGALS8, ARHGDIA, PI4KA

Gene set: 24Hr Ca Cdk19 Phosphoproteomics GSE78506 1
Study: GSE78506
